# CPC020 MCF7 6H-trichostatin a-10.0

Organism: Homo sapiens
Source: Enrichr library LINCS L1000 Chem Pert
Set type: genes differentially expressed after treatment with a drug or compound
Resource: https://clue.io/

Up-regulated or higher (140):
- ABR (ABR activator of RhoGEF and GTPase)
- ACADL (acyl-CoA dehydrogenase long chain)
- ACOX1 (acyl-CoA oxidase 1)
- ADSL (adenylosuccinate lyase)
- AK2 (adenylate kinase 2)
- AKAP17A (A-kinase anchoring protein 17A)
- ALAS1 (5'-aminolevulinate synthase 1)
- ALDH18A1 (aldehyde dehydrogenase 18 family member A1)
- AMDHD2 (amidohydrolase domain containing 2)
- ANGPTL2 (angiopoietin like 2)
- ANK2 (ankyrin 2)
- APBB2 (amyloid beta precursor protein binding family B member 2)
- APOE (apolipoprotein E)
- APOOL (apolipoprotein O like)
- AQP4 (aquaporin 4)
- ARHGAP28 (Rho GTPase activating protein 28)
- ARL4C (ARF like GTPase 4C)
- ART3 (ADP-ribosyltransferase 3 (inactive))
- ATF4 (activating transcription factor 4)
- ATP6V0A1 (ATPase H+ transporting V0 subunit a1)
- ATXN2L (ataxin 2 like)
- AURKA (aurora kinase A)
- B9D2 (B9 domain containing 2)
- BAX (BCL2 associated X, apoptosis regulator)
- BBX (BBX high mobility group box domain containing)
- BICC1 (BicC family RNA binding protein 1)
- BMAL1 (basic helix-loop-helix ARNT like 1)
- BNIP1 (BCL2 interacting protein 1)
- BNIP3 (BCL2 interacting protein 3)
- C10orf95 (chromosome 10 open reading frame 95)
- C6orf120 (chromosome 6 open reading frame 120)
- CA12 (carbonic anhydrase 12)
- CALCRL (calcitonin receptor like receptor)
- CAPN1 (calpain 1)
- CCDC144A (coiled-coil domain containing 144A)
- CCNA1 (cyclin A1)
- CCNA2 (cyclin A2)
- CCND2 (cyclin D2)
- CD163 (CD163 molecule)
- CD3E (CD3 epsilon subunit of T-cell receptor complex)
- CD8B (CD8 subunit beta)
- CEP68 (centrosomal protein 68)
- CFH (complement factor H)
- CHIT1 (chitinase 1)
- CLU (clusterin)
- CMPK1 (cytidine/uridine monophosphate kinase 1)
- COL18A1 (collagen type XVIII alpha 1 chain)
- COL1A1 (collagen type I alpha 1 chain)
- COPS7B (COP9 signalosome subunit 7B)
- COPS8 (COP9 signalosome subunit 8)
- CPNE3 (copine 3)
- CPNE6 (copine 6)
- CREBL2 (cAMP responsive element binding protein like 2)
- CRH (corticotropin releasing hormone)
- CRISP1 (cysteine rich secretory protein 1)
- CRYGA (crystallin gamma A)
- CTBP1 (C-terminal binding protein 1)
- CTBP2 (C-terminal binding protein 2)
- CTSS (cathepsin S)
- CYP2A6 (cytochrome P450 family 2 subfamily A member 6)
- DBH (dopamine beta-hydroxylase)
- DCLK1 (doublecortin like kinase 1)
- DDR1 (discoidin domain receptor tyrosine kinase 1)
- DDX52 (DExD-box helicase 52)
- DHRS12 (dehydrogenase/reductase 12)
- DICER1 (dicer 1, ribonuclease III)
- DKFZP434A062 (uncharacterized LOC26102)
- DLGAP1 (DLG associated protein 1)
- DMTN (dematin actin binding protein)
- DNASE1L3 (deoxyribonuclease 1L3)
- DPT (dermatopontin)
- DR1 (down-regulator of transcription 1)
- DST (dystonin)
- DUSP1 (dual specificity phosphatase 1)
- EIF2D (eukaryotic translation initiation factor 2D)
- ELK1 (ETS transcription factor ELK1)
- ENSA (endosulfine alpha)
- F10 (coagulation factor X)
- FBL (fibrillarin rRNA 2'-O-methyltransferase)
- FBXO24 (F-box protein 24)
- FRS2 (fibroblast growth factor receptor substrate 2)
- FSHB (follicle stimulating hormone subunit beta)
- FXYD5 (FXYD domain containing ion transport regulator 5)
- GADD45A (growth arrest and DNA damage inducible alpha)
- GHR (growth hormone receptor)
- GINS3 (GINS complex subunit 3)
- GNAI3 (G protein subunit alpha i3)
- GRK6 (G protein-coupled receptor kinase 6)
- GRN (granulin precursor)
- GSTM1 (glutathione S-transferase mu 1)
- GTF2H3 (general transcription factor IIH subunit 3)
- H2AX (H2A.X variant histone)
- H2BC8 (H2B clustered histone 8)
- HOMER3 (homer scaffold protein 3)
- ID4 (inhibitor of DNA binding 4)
- IGFBP1 (insulin like growth factor binding protein 1)
- ISYNA1 (inositol-3-phosphate synthase 1)
- ITGB3 (integrin subunit beta 3)
- KAT8 (lysine acetyltransferase 8)
- LHCGR (luteinizing hormone/choriogonadotropin receptor)
- LHFPL6 (LHFPL tetraspan subfamily member 6)
- LONP2 (lon peptidase 2, peroxisomal)
- MACROH2A1 (macroH2A.1 histone)
- MAP3K4 (mitogen-activated protein kinase kinase kinase 4)
- MCOLN1 (mucolipin TRP cation channel 1)
- MELK (maternal embryonic leucine zipper kinase)
- MIA2 (MIA SH3 domain ER export factor 2)
- MPIG6B (megakaryocyte and platelet inhibitory receptor G6b)
- NEU2 (neuraminidase 2)
- NOTCH1 (notch receptor 1)
- NPTN (neuroplastin)
- NR2F6 (nuclear receptor subfamily 2 group F member 6)
- PACSIN3 (protein kinase C and casein kinase substrate in neurons 3)
- PLS1 (plastin 1)
- PLXDC1 (plexin domain containing 1)
- PLXNA1 (plexin A1)
- PLXND1 (plexin D1)
- PNLIPRP2 (pancreatic lipase related protein 2 (gene/pseudogene))
- PODXL (podocalyxin like)
- PPIG (peptidylprolyl isomerase G)
- PPP1R7 (protein phosphatase 1 regulatory subunit 7)
- PRKCQ (protein kinase C theta)
- PROM1 (prominin 1)
- PRPF18 (pre-mRNA processing factor 18)
- PTK2B (protein tyrosine kinase 2 beta)
- PTPRC (protein tyrosine phosphatase receptor type C)
- PTPRF (protein tyrosine phosphatase receptor type F)
- RAB31 (RAB31, member RAS oncogene family)
- SPIDR (scaffold protein involved in DNA repair)
- ST3GAL6 (ST3 beta-galactoside alpha-2,3-sialyltransferase 6)
- TEDC2 (tubulin epsilon and delta complex 2)
- VCAM1 (vascular cell adhesion molecule 1)
- VWA7 (von Willebrand factor A domain containing 7)
- WWC2 (WW and C2 domain containing 2)
- XBP1 (X-box binding protein 1)
- ZC3H7B (zinc finger CCCH-type containing 7B)
- ZNF821 (zinc finger protein 821)
- ZNF83 (zinc finger protein 83)
- ZNF862 (zinc finger protein 862)
- ZNF91 (zinc finger protein 91)

Down-regulated or lower (114):
- ABHD4 (abhydrolase domain containing 4, N-acyl phospholipase B)
- ACO2 (aconitase 2)
- ACSBG1 (acyl-CoA synthetase bubblegum family member 1)
- ADCY2 (adenylate cyclase 2)
- ADD3 (adducin 3)
- ADSL (adenylosuccinate lyase)
- AGK (acylglycerol kinase)
- ALDOC (aldolase, fructose-bisphosphate C)
- ALX3 (ALX homeobox 3)
- ARAP2 (ArfGAP with RhoGAP domain, ankyrin repeat and PH domain 2)
- ARHGAP25 (Rho GTPase activating protein 25)
- ARHGAP32 (Rho GTPase activating protein 32)
- ARHGEF17 (Rho guanine nucleotide exchange factor 17)
- ARID4B (AT-rich interaction domain 4B)
- ASAH1 (N-acylsphingosine amidohydrolase 1)
- ASB9 (ankyrin repeat and SOCS box containing 9)
- ASGR1 (asialoglycoprotein receptor 1)
- ASMT (acetylserotonin O-methyltransferase)
- ASXL2 (ASXL transcriptional regulator 2)
- ATP2A3 (ATPase sarcoplasmic/endoplasmic reticulum Ca2+ transporting 3)
- ATP6V0E1 (ATPase H+ transporting V0 subunit e1)
- ATP9A (ATPase phospholipid transporting 9A)
- ATRX (ATRX chromatin remodeler)
- ATXN7L1 (ataxin 7 like 1)
- B3GALT1 (beta-1,3-galactosyltransferase 1)
- B3GNT1
- BAHCC1 (BAH domain and coiled-coil containing 1)
- BBS4 (Bardet-Biedl syndrome 4)
- BICD2 (BICD cargo adaptor 2)
- BMP4 (bone morphogenetic protein 4)
- BMP7 (bone morphogenetic protein 7)
- CACNG2 (calcium voltage-gated channel auxiliary subunit gamma 2)
- CAPZA2 (capping actin protein of muscle Z-line subunit alpha 2)
- CAPZB (capping actin protein of muscle Z-line subunit beta)
- CASP1 (caspase 1)
- CASP3 (caspase 3)
- CAT (catalase)
- CCHCR1 (coiled-coil alpha-helical rod protein 1)
- CD3G (CD3 gamma subunit of T-cell receptor complex)
- CD4 (CD4 molecule)
- CD86 (CD86 molecule)
- CD8A (CD8 subunit alpha)
- CEP57 (centrosomal protein 57)
- CGA (glycoprotein hormones, alpha polypeptide)
- CHD3 (chromodomain helicase DNA binding protein 3)
- CISD1 (CDGSH iron sulfur domain 1)
- CRHR2 (corticotropin releasing hormone receptor 2)
- CROCC (ciliary rootlet coiled-coil, rootletin)
- CSPG5 (chondroitin sulfate proteoglycan 5)
- CTSE (cathepsin E)
- DAXX (death domain associated protein)
- DBP (D-box binding PAR bZIP transcription factor)
- DIPK2B (divergent protein kinase domain 2B)
- DMAC2L (distal membrane arm assembly component 2 like)
- DMP1 (dentin matrix acidic phosphoprotein 1)
- DNAH17 (dynein axonemal heavy chain 17)
- DNAI2 (dynein axonemal intermediate chain 2)
- DNAJC4 (DnaJ heat shock protein family (Hsp40) member C4)
- DNASE1L1 (deoxyribonuclease 1 like 1)
- DOCK6 (dedicator of cytokinesis 6)
- DSP (desmoplakin)
- DTX3 (deltex E3 ubiquitin ligase 3)
- DYRK1B (dual specificity tyrosine phosphorylation regulated kinase 1B)
- ELK4 (ETS transcription factor ELK4)
- EMILIN2 (elastin microfibril interfacer 2)
- EPS8L1 (EPS8 signaling adaptor L1)
- EVI2B (ecotropic viral integration site 2B)
- FBXO11 (F-box protein 11)
- FDFT1 (farnesyl-diphosphate farnesyltransferase 1)
- FERMT2 (FERM domain containing kindlin 2)
- FHL2 (four and a half LIM domains 2)
- FOXM1 (forkhead box M1)
- GDI2 (GDP dissociation inhibitor 2)
- GNPAT (glyceronephosphate O-acyltransferase)
- GPR161 (G protein-coupled receptor 161)
- HFE (homeostatic iron regulator)
- HLA-DRA (major histocompatibility complex, class II, DR alpha)
- HNRNPDL (heterogeneous nuclear ribonucleoprotein D like)
- HRC (histidine rich calcium binding protein)
- HRH3 (histamine receptor H3)
- HS3ST3A1 (heparan sulfate-glucosamine 3-sulfotransferase 3A1)
- IFNA2 (interferon alpha 2)
- JMJD6 (jumonji domain containing 6, arginine demethylase and lysine hydroxylase)
- KBTBD2 (kelch repeat and BTB domain containing 2)
- KCND3 (potassium voltage-gated channel subfamily D member 3)
- KCNK5 (potassium two pore domain channel subfamily K member 5)
- KRT8P12 (keratin 8 pseudogene 12)
- LOC100170939
- LSM14A (LSM14A mRNA processing body assembly factor)
- METRN (meteorin, glial cell differentiation regulator)
- METTL4 (methyltransferase 4, N6-adenosine)
- MNAT1 (MNAT1 component of CDK activating kinase)
- MOG (myelin oligodendrocyte glycoprotein)
- MYO1F (myosin IF)
- NOC2L (NOC2 like nucleolar associated transcriptional repressor)
- NOSIP (nitric oxide synthase interacting protein)
- NUSAP1 (nucleolar and spindle associated protein 1)
- P2RY13 (purinergic receptor P2Y13)
- PAPPA2 (pappalysin 2)
- PDE4DIP (phosphodiesterase 4D interacting protein)
- PREPL (prolyl endopeptidase like)
- PRR15L (proline rich 15 like)
- RAB3GAP1 (RAB3 GTPase activating protein catalytic subunit 1)
- RAC2 (Rac family small GTPase 2)
- RECK (reversion inducing cysteine rich protein with kazal motifs)
- RFX5 (regulatory factor X5)
- RPAP1 (RNA polymerase II associated protein 1)
- SMNDC1 (survival motor neuron domain containing 1)
- STAT5B (signal transducer and activator of transcription 5B)
- TCERG1 (transcription elongation regulator 1)
- TMCO1 (transmembrane and coiled-coil domains 1)
- TRAPPC6A (trafficking protein particle complex subunit 6A)
- TUBB6 (tubulin beta 6 class V)
- VAV3 (vav guanine nucleotide exchange factor 3)
